Organism: Homo sapiens
Source: Enrichr library Gene Perturbations from GEO
Set type: genes differentially expressed after knockdown, knockout, mutation or overexpression of the named gene
Resource: http://www.ncbi.nlm.nih.gov/geo/

Up-regulated or higher (262):
CPOX, CUL5, SOX4, PTMA, C3orf70, KYNU, CXorf38, GPX8, LOC646214, CLDND1, RDH10, NTPCR, BAG2, FAM216A, LOC100128288, SLC2A14, FEZ2, BNIP3L, ZNF738, SLC39A6, LRRC37BP1, PRPF31, FKBP3, PAWR, EPHA4,
TOMM22, UBA3, CPS1, MMADHC, NDUFC1, SYDE1, RNVU1-18, KCTD9, SAP30, LRPPRC, LGALSL, DNAJC10, GTF2E2, CRIM1, CNOT9, ZNF575, TSLIG2, DEFA6, IDI1, PPCS, BLZF1, DDX41, YAP1, FAM3C, COL6A3,
CTR9, KCNJ8, MRPL17, WDR70, SLC6A6, RPL35, AIDA, TRMT10C, EPDR1, SNORD65, MRPL1, FGA, TULP3, SNORD76, AHSA1, UNC93B1, MCTS1, CSRP2, RTRAF, MPI, VKORC1, APOH, PIH1D1, FGG, SNORD3C,
GGH, ZMYND19, SRSF11, AHCYL1, TDRD1, MST1, UBE4A, STK36, SFXN4, CCNO, PNN, ITPK1-AS1, RABL6, CHST11, ADGRG6, CYP51A1, GADD45GIP1, TMEM263, RBM28, RIDA, VMA12, SRP72, PPP3R1, TMEM86B, MNAT1,
SULT2A1, ARL6IP1, FSCN1, FABP5, KDM3A, EFNA1, LRP1B, PAPPA, PDE4D, CLTC, MTDH, SPATA24, CRY2, AVEN, TRUB2, ADI1, FAM222B, HSDL2, MMD, APBB1IP, B9D2, VPS37A, NACA4P, SLC19A3, PLCG1,
NSDHL, XYLT2, PCDH18, RNU6-1, SLC25A11, RSL1D1, MRPL19, RGS4, MT1G, SNORD36A, RNF20, PELI1, CD27-AS1, RLF, CA5B, RNASEH2B, HARS2, BMS1P1, KDELR3, PGM3, ACAD10, COPG1, MRPL28, C5, RNU1-3,
CNKSR3, TAF1D, MAP1LC3B, GJA1, MAGEA5P, ZNF226, DIRAS2, COL3A1, UGP2, CTSZ, VANGL2, DPP4, DLX5, HMGB2, ISL1, PGM2, UQCRH, SMARCA1, FGB, CEMIP, LAPTM4A, PRR32, CA13, EPO, SNRNP27,
SEC24A, FKBP14, GPR83, SORD, MTTP, YEATS2, CHCHD1, LMOD3, ACTR3, HS3ST1, RPL21P28, MAIP1, MYO1D, KLF5, PRDX6, SERPINI1, MYLIP, IER3IP1, MICU1, POSTN, MIR607, RBM45, EGR2, RSRP1, RBKS,
TXNL1, CA2, SLC19A2, UAP1, RNU1-28P, CHD7, MIMS2, CYRIB, SEC24D, NKAPD1, PIK3C3, E2F1, MAD2L1, TDG, MRPS5, MTMR4, TAF15, DCAF13, ATP6V1G1, PEX11A, HACD4, METTL21A, RNU6-15P, TMEM245, KIFC1,
IBTK, BPNT2, PLEKHO1, UBE2E1, TUBE1, RPLP1, BMP2, RNY3, TSLIG3A, TEX30, FOXD1, PTAFR, FKBP4, SLC30A7, HLA-DRB3, ITGA9, SMCR5, TET1, PERP, ANP32A, TRIT1, LAPTM4B, RAB20, PSMC6, YY1,
TSPAN5, TOP1P2, ODAM, GCAT, MARCKS, MYO10, MRPL47, VIM, FAM162A, PAPSS1, ANXA2P1, VPS35

Down-regulated or lower (338):
CAB39, MARF1, WDR77, PARP9, GINS2, GABRP, OAS3, SRF, RNGTT, TENT5C, RAB40B, GAST, SLC39A2, IFI27, UBB, CCND1, CIAO2A, GNRH2, IFITM1, ITGA2, TMED10, TRIP13, NCLN, ANAPC1, NFKB1,
MRPS18B, ITIH2, RGCC, ALPG, JUN, UQCRQ, SHISA5, TEX19, CDT1, SCARNA14, SAMD9, SLC2A5, SIRT1, ITPKA, PALLD, RCN2, ZNF480, SERPINC1, SCARNA8, NDUFA7, SERTAD1, C5orf15, COLEC12, AASDHPPT, MORF4L1,
MUC13, AGT, CYP4F22, PRODH, CIAO1, POLR2B, SUN2, CEACAM1, CHST13, RRAS, SP1, EMC1, SRXN1, VAMP8, OGA, ANKRD13A, TJP1, CAMK2G, CCDC6, SNORA62, LRP3, GRAMD2A, DKK1, DSC2, LYRM1,
COQ5, SH3BGRL2, CAPZA2, ADCY3, UGT1A6, CMPK1, GSTA1, LGALS1, CDH17, LIPA, VPS36, CCND3, E2F2, TWSG1, EIF3L, HKDC1, ASF1B, S100P, TMEM267, ERGIC1, SLC51A, ISG15, TPRG1L, MIEF1, ERRFI1,
PROSER1, OAZ2, MYCN, BUD23, AQP10, TBC1D2B, MCM5, NFE2, LIMCH1, CCL5, DEK, FGFR1OP2, RRAGC, BCO1, EGR1, IRS2, ARF3, TAC3, ISG20, NAA50, MX1, TMA7, ZNF800, GPX2, FCGRT,
S100A6, AMOT, HERC5, LGALS14, PPP2R2A, ECH1, PLEKHA6, GMFB, FZD6, FOXN2, LGI4, UGCG, GMCL1, GDF15, PKP2, TXNIP, GLYR1, TGFBR3, JAK1, CALHM3, STX3, ANKRD49, HSPE1, ZNF816, CPSF3,
MFAP5, PDGFRA, SCARNA23, SIRPA, WDR83OS, ARPC1A, SERTAD2, RPS2, UPF1, TMEM14A, THAP12, IFRD2, NQO1, IRF9, SCNN1A, CRIP1, ANKRD37, CEBPA, IFIT2, TMEM45B, TXN, STAT1, F2RL1, RAB32, PRPH,
GINS3, TIMP2, RHOD, TRIB3, PDGFRB, APOBEC3B, NDE1, RAB8A, GGCT, MALL, CHMP2B, IMPDH2, GRIN3B, KCNN4, OSBPL8, APOA4, SEPHS2, ATP6AP2, SEPTIN9, DCP2, EMP1, NRCAM, MYL3, ZNF680, TEX2,
ADIPOR2, BCL2L13, TIMP3, PUDP, MGME1, PPP6R3, NFE2L1, MZT1, BGN, SKIDA1, EEF1A2, CENPM, TBC1D16, SERBP1, C11orf52, FOXQ1, KIF5C, LSM14A, PLEKHB2, CEACAM6, METTL14, TMBIM6, TENT5A, PIP4P2, PRRG2,
B3GNT1, HELZ2, IL13RA1, NR2F2, MTARC1, MAP7D2, IPO11, GDPD5, INHA, ST6GALNAC2, DNAJB9, RALA, CSF1R, ABRAXAS2, AXL, FAM217B, IFITM3, ITPR3, THBS1, NHSL3, KRT17, MYO1A, POLR3GL, PRDX4, H2AX,
TPT1, TRNP1, CALM1, CDKN3, G3BP2, SSU72, FAH, EBI3, ZNRF3, MEPCE, PDXK, PTEN, AOC1, DNAJA1, WARS2, ARHGAP33, RPL8, OAZ1, TMED10P1, ZCCHC14, PPRC1, TYMSOS, RDX, CDC14B, TUG1,
HPGD, SCARB1, IFIH1, RYBP, LSM4, HDAC3, ENDOD1, CLIC1, GCGR, SLC35F5, KIF22, CLMB, TMEM106C, MTMR11, PODXL2, TMEM145, SPRED1, COBLL1, BARD1, NPW, RNU4ATAC, IK, CUL2, IFI35, SERPINA3,
MSLN, PTRH2, MCM3, ABCC3, RHBDL3, REEP1, TFDP1, MRPL23, FRAT2, IFIT1, SULT1A3, PTGES, LRATD2, ASNS, POLR1F, MYPOP, GSTA2, TNFSF10, TMEM170B, LINC00294, PRSS8, INTS3, VTCN1, MAL2, PPDPF,
DHDH, PARP12, IDNK, STMN3, COG2, FLNC, SCARNA18, ACY1, IGFBP6, ADAM23, CRACDL, FBXO11, CAPN1

Set: SIRT1 KD human GSE30486 sample 2353
Study: GSE30486
